NR2C2 KO MOUSE GSE3065 CREEDSID GENE 2722 DOWN
Mus musculus (genes given as human orthologs), ChEA3 benchmark signatures

Content: genes that go down after a single transcription factor is knocked out, knocked down or overexpressed (GEO study)

Genes (207):
CD81, FAM107B, YARS1, MYBBP1A, BTLA, MOB1A, UQCRC2, EIF3D, RPS14, GDI2, BANK1, CD19, RPS13, CYBB, RPL36, ICAM1, EEF1A1, ERO1A, CTSH, RPS4X, NCF2, HNRNPC, SNX9, CD83, ARHGDIB,
M6PR, RACK1, OSBP, COX4I1, FBL, TCP1, RPL9, CYBA, UBA52, NHP2, RILPL2, HMGCS1, YBX3, EMP3, RPL28, CD44, EIF4A2, ZFP36L1, RPL10, TMEM87A, POLR2M, CD9, DDX3Y, FILIP1L, MYO1G,
RNF167, SNX17, RPL24, G3BP1, RPL10A, PABPC1, NOP56, EEF1B2, PPIB, RPS3, RPS8, SAR1B, EIF3I, LY9, RPLP0, NFKB1, HSP90AB1, NFKBIA, RABGGTB, VIM, DTX1, TOMM5, CCND2, MRTO4, RPS10,
PUS7, GNL3, FLNA, GM2A, LILRB4, IL21R, RPL27A, RBM7, S100A10, TNFRSF13C, SNRPB, PRKCSH, SH3BP5, BLK, FLI1, EIF5A, PSMB5, RPL8, PRDX3, AAMP, EIF3K, GRAP, NCF1, EEF1G, RPS27A,
HEXB, HNRNPA0, PPP4C, TYROBP, PGLS, DARS1, DENND4B, TPT1, CTSS, GAPDH, PLCG2, IDI1, CPSF1, ATP5F1A, CUL1, PTPN6, RPS12, LARS1, PRPF8, NAPSA, LDHA, NRROS, SWAP70, PIM1, PTPN22,
APOE, IQGAP1, RPS9, PDE3B, CLIC4, PRDX1, RRAS2, ADD3, CASP4, RPL41, LCP1, CTSZ, CD79B, LSP1, H2AX, PIGQ, SRSF5, TXNIP, SUMO2, NPM1, RPL15, RPS15, SLC25A3, FCGR2B, PHGDH,
PTPRC, CXCR5, RPS17, RPL26, GPR18, SMAP2, SNRPA, NFKBID, PLCL2, NDUFS8, FCRLA, PGAM1, EEF2, SQLE, CR2, API5, RPSA, CITED2, ARHGDIA, RPL6, RPL36A, CSK, CFL1, CD55, PCNA,
RPL4, EIF4A1, PPDPF, VASP, ASNS, RCC1, DENND5A, RPA1, NME2, SH3BGRL3, PLEK, KDM2B, RPL18, RPL13A, COX7A2, TNFAIP3, NOP10, BLNK, PPP1CA, RPS2, CORO1A, MREG, IMP3, RPL23, RPS5,
MS4A1, CYC1, MARCKSL1, NACA, SRGN, IFI30, GPX1
